LJP007 HEPG2 24H-HG-9-91-01-0.04
Homo sapiens, Enrichr library LINCS L1000 Chem Pert

Set type: genes differentially expressed after treatment with a drug or compound
Resource: https://clue.io/

Up-regulated or higher (42):
TCN1, CXCL14, SNAI2, TRIB2, ARFGEF1, CEACAM5, STK39, JCHAIN, TPSB2, CYTL1, HDAC9, MYBL1, RPS4Y1, RSAD2, DLC1, CRISP3, IGLL3P, CXCL10, TSPAN3, IGFBP5, CD36, SFRP4, SDC2, NIBAN1, LAPTM4B,
WT1, GPX3, WNT5A, CCN2, FCER1A, TRDV3, IGLL1, NREP, HOXB2, H2AC6, TPSAB1, TFPI, GEM, IL1R1, HBD, NRP1, LMNB1

Down-regulated or lower (27):
- RBP1 (retinol binding protein 1)
- ACKR3 (atypical chemokine receptor 3)
- NCK1 (NCK adaptor protein 1)
- DST (dystonin)
- GATA3 (GATA binding protein 3)
- STMN2 (stathmin 2)
- ABLIM1 (actin binding LIM protein 1)
- TNFAIP3 (TNF alpha induced protein 3)
- MACF1 (microtubule actin crosslinking factor 1)
- LRRN3 (leucine rich repeat neuronal 3)
- SIK1 (salt inducible kinase 1)
- S100A9 (S100 calcium binding protein A9)
- TPD52L1 (TPD52 like 1)
- MKNK1 (MAPK interacting serine/threonine kinase 1)
- BEX1 (brain expressed X-linked 1)
- MYBPC1 (myosin binding protein C1)
- ME1 (malic enzyme 1)
- BASP1 (brain abundant membrane attached signal protein 1)
- MT1M (metallothionein 1M)
- PEG3 (paternally expressed 3)
- DHRS2 (dehydrogenase/reductase 2)
- ZFP36L2 (ZFP36 like 2 zinc finger CCCH-type)
- LRP4 (LDL receptor related protein 4)
- DLK1 (delta like non-canonical Notch ligand 1)
- F12 (coagulation factor XII)
- S100A8 (S100 calcium binding protein A8)
- SOX11 (SRY-box transcription factor 11)
